Organism: Homo sapiens
Source: Harmonizome dataset Tahoe Therapeutics Tahoe 100M Perturbation Atlas
Set type: drug perturbation
Association: gene-drug perturbation associations by differential expression of gene following drug perturbation
Measurement: gene expression by RNA-seq

Increased expression (100):
JMJD1C, NR4A3, VCL, RPS4X, RPL23, USP34, ARIH1, GBE1, RPS12, SYNE2, KMT2C, JARID2, PRRC2C, ZNF608, COL5A2, RPS3, RALGAPA1, NFAT5, RBPJ, PCM1, VMP1, PNN, HHIP, RCC1, HELZ,
ELF2, DST, ASPH, AKAP9, SYAP1, INTS6, PCBP2, MBNL1, JUN, MCL1, ARID2, CREBBP, FAM193A, CTNNB1, APLP2, FNDC3B, ZSWIM6, UBAP2, VIM, FERMT2, PCNX4, NBEAL1, KDM6A, NALF1, RPS8,
HNRNPC, ANKRD17, ROBO1, PIK3R3, STAT3, RPL5, BPTF, DSCAM, IGF2BP3, CENPE, HUWE1, RUNX1, HERC4, ASCC3, RPL17-C18orf32, PDS5B, RBFOX2, CAPZB, FBXL20, MORF4L2, ATXN2, SPAG9, SNX14, TTC19, ATP9A,
ROCK2, SIK3, NFIB, MKLN1, YBX1, ERC1, TOB2, MBD5, MED13, BRD2, BBX, RPS19, SPTAN1, BBS9, ATP1B3, FOXP1, HELLS, LIMCH1, ARID1A, PHF21A, NF1, NUP58, TAF3, PNISR, YWHAZ

Decreased expression (100):
SCD, RAD51B, TENM3, HSP90B1, CTNNA3, NPAS3, SLIT2, ERBB4, CTNNA2, ATP11A, NEBL, ACTG1, NR5A2, APBB2, SHROOM3, IMMP2L, OSBPL10, CELF2, HSP90AA1, LOC112694756, GJA1, SERBP1, TRIO, BACH2, HSPD1,
TOX, ARHGAP32, LARS1, GAPDH, FMNL2, HSP90AB1, TBC1D32, KPNB1, VDAC1, ZFP36L1, RSL1D1, H1-0, PRICKLE1, MTHFD1L, HSPA5, GNPDA1, NT5C2, MAGEA4, MAP4, HMGA1, SALL4, P4HA1, CADM2, SOX4, RPLP0,
LIMS1, PLEKHB2, CMSS1, PRRC2B, MCTP1, SYNCRIP, TOM1L2, TAF1D, MDN1, SLF1, WDR43, GAB2, HACD3, PA2G4, ALDH7A1, RPS27A, CAVIN1, ZFP64, ZNF33A, RAD21, IARS1, PDE4D, ANXA2, ILF3, LDHB,
DDX17, TPD52, PTPRG, PUS7, PAICS, GNL3, CFAP97, RPL4, BDP1, MLIP, ZNF217, ST13, HMGB1, SUN1, DENND1A, KCNH7, LRPPRC, NAA15, GNB1, CHD4, KDM1A, ZNF770, PRKDC, CARMIL1, KHDRBS1

Set: (R)-Verapamil (hydrochloride)_C-33 A
(R)-Verapamil (hydrochloride) perturbation in C-33 A cell line (Tahoe Therapeutics)
